Organism: Homo sapiens
Source: Enrichr library RummaGEO DrugPerturbations 2025
Set type: genes differentially expressed after treatment with a drug or compound
Resource: https://rummageo.com/

Up-regulated or higher (388):
TIMM23B, NMRK2, RPS25, FAM90A24, SRP14, CPEB4, MAMDC2, CNN1, STMN4, ETV3, RPL18A, USPL1, RPL6, RPS11, ATF3, RPL28, DUSP2, RLF, RPL8, CFB, HLA-G, SOHLH1, CXorf51B, PARD6B, MYLIP,
GSTP1, IL11, NDUFB9, ZRANB2, PMVK, MRPL13, CHRNA2, RPL4, BDNF, FGF18, SNAI1, RPL34, MSX1, TGIF2-RAB5IF, HINT1, PSMA7, PIWIL3, LRTOMT, PAIP2, H2BC12, RGS4, MAFF, CALCB, EEF1D, CACYBP,
SERF2, RPL36, RPS27A, HSPE1, RPS20, RPS2, PRX, GADD45G, TES, BEST1, RPL14, PFDN5, AVPR2, MED30, RPS21, SLC25A6, ATP6V0B, RPL37, PCDH8, SMIM29, FTL, TULP2, HSPA1B, SNRPD2, HMOX1,
TAX1BP1, FAM237B, OAZ1, INSIG1, RPL17-C18orf32, ARL5B, TRA2B, DEDD2, RPL9, PPP3CA, TNIP3, RPS10, UBC, ARMCX3, RPL30, SPDYE10, ZNF57, SPTY2D1, PPP1R15A, GDF15, HSPH1, EEF2, ZBTB18, FBXO32, RPS3A,
PTHLH, ZNF669, CHORDC1, NR4A2, AZIN1, ADAMTS1, EEF1A1, KRTAP19-5, RPS16, TMEM95, RPL18, TCEAL7, TSPAN19, YBX2, TCEAL9, RPL10A, RPS5, HSPB1, HSPA1L, NME1, FAM180A, FAM90A23, CCNL1, XIRP1, SNX3,
RPL5, PTF1A, H2AC19, EIF3L, RSRP1, RPL29, FRG2B, COX6A1, ZBTB21, GMNN, RPL12, MAFA, IER2, ZCCHC12, UQCRB, MARCHF11, HLA-C, FTH1, CCN2, ARRDC3, GNAS, PLK5, RPL35, DUSP12, MYOZ2,
CCDC187, ARPC3, EIF3H, NME1-NME2, RPL26, RFPL4A, CCER2, RPS24, SPANXN2, DNAJA1, RPL21, TVP23C-CDRT4, EGR2, NPAS4, RPL27A, ANKRD34C, ISX, RSL24D1, CCDC110, PTP4A1, NME2, UBA52, ZNF267, RPS4X, RPS17,
RPL13A, OVOL1, HNRNPC, DNAI2, RPL38, ZNF34, BEX4, RNASE1, H3-4, SAP18, RPL7, DRC7, RPLP1, ZFAND2A, SLC17A8, HAPSTR1, ATP6V0A1, RPS12, DNAJB1, C9orf152, CCR7, NR4A3, RPS6, CDKN2AIP, GADD45B,
JSRP1, TAC1, TIGD3, BIRC7, ST13, RPL23, RPS27, EDN1, RPS29, AREG, RPL32, SKIL, RPL27, ERGIC3, TUFT1, SMIM24, RPLP0, RPL37A, RPL31, HBEGF, COLEC11, NOP53, RPS3, ANKRD37, NEUROG1,
RBAK-RBAKDN, ING1, CRABP2, SLC3A2, RPS13, PLEKHN1, RPLP2, SOD1, OSER1, CCDC121, MDM4, TXNRD1, KRT16, DUSP8, FTCD, EIF3F, NEFM, KLHL15, DNAJA4, BATF2, RAB37, YBX1, EEF1B2, SAA2, CRIPTO,
RPS7, GSKIP, UBB, CNGA1, RPL11, CCM2, GAPDH, GATA2, DCUN1D3, CHCHD2, TSC22D3, TPT1, PDE6G, SPDYE14, MAFB, ZNF460, NRARP, LGSN, CPEB3, BZW1, MYL6, RAB3A, CIMIP2A, HSPA1A, RPSA,
LAPTM4B, C12orf57, FGF19, RGS2, SLC30A1, PPL, PRG2, CTSB, MOGAT2, PRDX2, FOSB, CAMTA1, EEF1G, PTGS2, SLC2A3, NKX3-1, RPL35A, RAG1, NKX6-1, CSKMT, CCNB1IP1, DNAJB6, PLK2, UBE2B, ZSCAN5C,
MIDEAS, DDIT3, CD300LB, CBX8, CDKN1C, ENO1, SIGLEC11, SLC25A3, UNCX, RFPL4AL1, TPSB2, GADD45A, RACK1, CLDN6, JUN, RPS8, KLF6, COL4A4, HOXD1, ATP6V1G1, REM2, TJP3, EN2, FRG2, RASD1,
RPL19, RRAD, BBC3, LMOD2, NXF1, UQCRH, SAMD11, RPS18, NKX6-2, HSP90AB1, RYBP, EVPL, SERPINE1, RPL39, VMP1, SEPSECS, RPS19, HRK, GOLGA6L24, TRIB3, EIF1, ACTN2, TAGLN, KLF10, RPS28,
CKM, RPS15A, BEX2, IL31, PCDH18, HIC1, ZNF844, PEA15, SLC48A1, ARL4D, LHX1, RPS9, ZC3H12A, BTN3A3, RPL15, HSP90AA1, ARID5B, TFPI2, SEC61G, TDRP, RPL41, RPS14, THBS1, RPS23, HSPA6,
FOS, SELENOK, RASGEF1B, RPL3, RPL36A, SDCBP, BSCL2, CPAMD8, MXD1, SGMS2, RPS15, ALOXE3, ARPC4-TTLL3

Down-regulated or lower (686):
OGFRL1, EFS, NNT, MOGAT3, DCBLD1, GPR139, UNC5C, NDST1, AMIGO1, USP22, MTCL2, ZNF629, CENPB, USP1, NCDN, RTN4RL1, C18orf54, DNAJC30, MARCKS, TIFA, BAZ1B, JPT2, IARS2, MINPP1, NTSR1,
DIRAS1, RAD54L, SSBP2, ENC1, FIGNL1, MAML2, SPC24, TPBG, DOLK, SPSB4, CPTP, MELK, CTDSP1, GLCCI1, POU3F4, SEMA3A, ERLIN1, XYLT2, TM9SF1, PLAGL2, ZNF609, BLTP3A, MVB12B, PSKH1, PAQR4,
RPS6KA1, COLGALT1, NLGN3, PRMT6, KLHL22, PCDHB2, VGLL4, CENPO, COA4, MLEC, PUM2, MKI67, SNN, POU3F2, SOX4, PHF12, CHST3, DGAT2, NR2C2, RNF34, FAM181B, GNAZ, TATDN2, TLNRD1, FAM171A1,
PCYOX1L, KIAA1549L, TBC1D14, PLEKHA4, SFXN1, DEPDC1, DSEL, GRIK3, CHST6, SLC2A10, ACVR1B, NINJ1, DTL, RTL10, SPOUT1, UBIAD1, CHD4, IFNGR2, GUCD1, IPO9, ENDOD1, PRRC2A, NACAD, CENPF, RHOBTB2,
FOXRED2, PANK1, RNF26, BUB1, SLC16A14, POGLUT2, BRD3, FAM131B, ZBTB26, OLIG2, GALNT10, FZD2, SUOX, APEX2, FYN, FAM234A, GTSE1, TNFRSF1A, RHBDL3, TRAF3IP2, PLK4, SPECC1L, FAM20B, SEMA4F, SEMA6A,
PTGR3, LRRTM1, SDF2, SOX1, CELSR2, SMARCD2, SPESP1, GPR162, SPPL2A, ARL10, TAOK2, UBQLN4, WSCD1, NACC1, GPRASP2, ABHD17C, BRD3OS, SAC3D1, IGSF3, ZHX3, TRIL, ZNF672, LRRTM2, ICE2, BTBD3,
MEPCE, LHFPL2, POLR2D, CCDC8, HMOX2, PALD1, PXDN, VASH1, GAREM2, MGAT5, MDFI, TMEM250, DCAF12L2, SRRM5, PIP5K1C, FBXL4, SLC40A1, IQSEC1, SOX12, CACNG4, C6orf89, TPX2, ZYG11B, FPGT, NINL,
CBX2, SLC39A10, DNAJC5, MARCHF9, WNT7B, FUT4, CASKIN2, C19orf12, DGCR2, NCSTN, SHPK, SLITRK5, ZNF488, WDHD1, CCNB1, ASPM, GLT8D1, AARS2, NSD1, ADGRA1, UBTF, INAFM2, ADGRA3, ARHGAP17, CREB1,
SEC22C, RNF146, POLR3H, PANX1, KNSTRN, SLC35A5, PCDH10, BCL9, FZR1, CXXC5, FAM20C, HECTD1, GORASP2, NCAPD2, RBM14-RBM4, DCLRE1B, EGLN2, DAG1, LDLRAP1, FUT8, ASF1B, CCNJ, LRRN1, MAGED4, MN1,
KIF2C, RIPK1, SRGAP2, RMI2, KBTBD7, GLG1, NETO2, SACK1D, SOS2, EXTL3, RBL1, LPAR1, KIF4A, SLC16A13, HMGXB4, SZRD1, PRRX1, H6PD, ARMCX2, TMEM248, H2AX, RTL8B, MAN1C1, RNF145, MGAT4A,
SAMD9, SLC27A4, DEGS1, NAV1, PTPRA, MYORG, EPHB3, HILPDA, HYAL2, LRRC4B, ZSWIM5, SMUG1, LZTS2, ZNF287, ACP2, CLOCK, NME6, ZNF853, IL17RD, NLGN4X, PEX11B, PTGFRN, POGK, HEATR6, KIF1C,
TMEM121, LRRC58, H1-0, ZNF883, FZD1, INTS2, LRRN3, TACC3, ZNF559, HSFX2, PHLPP1, PABPC5, PUDP, KCNJ8, FEN1, TMEM177, INKA2, ETAA1, MADD, ITPRIPL1, POFUT1, ZNF747, TMEM60, SACM1L, CRISPLD1,
F8A1, LIPT2, S1PR2, PGAP4, MANSC1, LETM1, AKAP11, HPS6, UBTD2, TNS1, ZNF687, PCNX4, NAGLU, ZNF398, MMAA, MAGEF1, NEURL1B, CKAP5, SOX2, ERGIC2, SOX10, PRRC2B, B3GALT6, SLC4A8, GOLGA1,
SALL2, SUV39H1, TIGD2, PTPRJ, NXN, BLTP2, RBM38, ZFP3, ZBTB24, WDR82, VEZF1, CPT2, CHAMP1, ZNF681, SLC35B4, CHTF8, TOX3, NDST2, FBXO42, OXSM, MAST2, TCTN3, POMGNT2, CHRAC1, SPOP,
ZNF260, DEPDC1B, AMOTL1, PCDHAC2, CHURC1-FNTB, C1orf226, TRMT5, ZC3H4, RBMXL1, TSPAN14, GLCE, SLC35E2B, TAF4, POLD3, MANEAL, PIKFYVE, RIN3, ENTPD1, MAGI1, URB1, CPSF2, PAQR7, NR2F1, FAM111B, SETD5,
ZBTB33, GEMIN4, ISG20L2, PCDH7, SLC26A2, CHST14, SPCS3, S100PBP, MEN1, IVD, NXPH2, SGO2, SMIM13, SRC, PHLDA1, FAM111A, PLEKHO2, FAM222B, CYBC1, LRFN1, CCDC71, FURIN, FAM217B, HEY2, KCNA6,
MOB1A, PCIF1, SCARA3, DAND5, GTF3C2, MTFP1, ST3GAL2, MECP2, CAMKK2, TCF7L2, NLGN4Y, DSN1, DLGAP5, LMAN2L, METTL23, UPF1, PIGC, QSER1, ZNF649, POU3F3, MBTPS1, NYNRIN, SPPL3, TEX2, LRRC4,
THAP7, HNRNPF, POLR1A, AMOTL2, GEN1, SPIN4, CKAP2, E2F2, NCAPH, AASDHPPT, CCNF, BAMBI, DDX20, ELOVL1, CHMP6, LARS2, SDC1, ZBED1, ZDHHC14, PHF3, ICMT, PRORP, KCNJ10, ECT2, HMG20A,
ID4, MSL1, SLC35E1, ALDH1B1, BRME1, LIPE, FBXO5, FOXK2, ATL3, ZIC1, FOXO3, CYREN, FZD9, SMIM10L1, SDC3, ARHGEF40, ARHGEF10L, AHRR, RHNO1, PCYOX1, SOX21, GEMIN5, KNL1, TMEM131L, PYGO2,
SLC35A4, FNIP2, RBM4B, INCENP, LNPEP, MED24, VKORC1L1, LINGO1, NUMA1, C2orf69, C5orf15, TGFBR1, PCNA, HAS2, PEAK1, GPAT4, GPR161, FAABTP, BLOC1S4, SKA3, MLLT1, LRFN3, VCAN, BRF1, SUV39H2,
TGFBRAP1, ZNF362, CDC42EP4, TSHZ1, PLPP3, LRRC8D, SMIM12, TBPL1, CNOT11, DIPK1A, PRKD3, MALSU1, MFAP3, ZNF397, ATG9A, RMI1, ZHX1, MSH6, LRRN2, SENP3, MCM10, MAP3K1, RRAGA, AKAP1, SOX13,
EMILIN3, ZXDB, SNX33, LRFN5, ARHGAP23, TMED7, TRIB2, SLC19A1, ZNF775, MAP3K11, KAT14, C6orf47, DPYSL2, SLFN11, CKAP2L, CTHRC1, SNRNP35, PLPP6, FIBIN, EXO5, GPRC5B, RTL6, PPP4R1, EID2, TUSC1,
CHDH, PCDHB14, P3H4, UNC13B, DCHS1, ID3, B4GAT1, HIP1, TRAM1L1, DAB2IP, CTDSP2, MBLAC2, RAB9B, VSTM4, MCM7, PAQR8, GNE, LRRC14, DBF4, KLHL42, SPRY4, ZNF783, FLRT3, ZCCHC3, KHNYN,
EIF2AK4, TRIM67, MIOS, SMAD1, DAXX, PLEKHO1, DNAJC14, PXYLP1, VAX1, KIF11, TIGD5, ASB13, EHMT1, CHAF1A, CD99L2, MINK1, CARHSP1, URGCP, SLC6A4, SQLE, SPRY1, TARS2, KCNA2, PLCXD1, C6orf120,
C5orf24, OBI1, JAKMIP2, SDHA, BRD7, WDR6, SPRED1, EXTL2, TIPE1, KDM2B, BRAT1, LRRC20, ARHGEF11, CASP8AP2, UBAP2L, PCDH17, PTPN9, MCM3, MIS18BP1, CXXC4, CCNA2, ZDHHC5, RPP25, DTX3L, OXLD1,
ERBB2, CLCN4, INAVA, GOLIM4, TTL, ARHGAP35, MED20, CAND1, CDC25A, ABHD15, TENM3, B3GNT7, ZMYND19, EDEM3, ELAC2, LRR1, AGGF1, TCF12, C1GALT1C1, ABHD10, NR2F6, CKAP4, IGF2BP3, DIPK1B, UBL4A,
GAL3ST3, GPR180, MACIR, XXYLT1, LPCAT1, CD59, MRTFB, UBE2Z, CUL1, CA12, PANK4, ACACA, AGPAT3, TMEM170B, ASCL1, BUB1B, ZBED5, TTI1, MVK, DPEP3, ZNF638, GALNT15, TBC1D16, MOGS, C1GALT1,
RFX7, MIER3, NHSL1, SLITRK3, ASPNAT, DCLRE1A, SUSD5, B3GNT9, TMEM185B, LPIN2, MFN1

Set: GSE138863 2 V 0 DISULFIRAM HUMAN
Study: GSE138863
